Organism: Homo sapiens
Source: Enrichr library L1000 Kinase and GPCR Perturbations
Set type: genes differentially expressed after knockdown, knockout, mutation or overexpression of the named gene
Resource: https://clue.io/

Up-regulated or higher (300):
ADARB2, PAX3, SPATA31F2P, AP4E1, MROH9, RPS15A, PRDM9, IFNA8, MYH13, ADRA1A, RAB3IL1, NFKBIB, SP3P, MLL4, OSBPL7, POLH, UTS2, BCO1, EXOSC1, RAG2, MORC1, PML, RPS14, TSPAN2, PIN1P1,
GPALPP1, PRDM5, POU6F2, ALX4, PLAC4, TUBB7P, PTTG2, POU1F1, GCNT4, TLX3, ATP2B3, HNF4A, ZNF80, CNOT4, TAS2R9, C1QA, SMG7-AS1, IMPG2, PVR, GRAP, VN1R1, MYO7A, IL9, SPO11, SPATA31C2,
CPLX2, IDS, IL4, LOC100129648, LRIT1, SMIM2, NUP160, CYP2A7P1, CHRNA6, CRCP, ACP1, ZNF639, TRPC5, NCR2, OPRL1, CRYBB1, PLCB2, ADORA3, OPRM1, ACR, DARS2, PAPOLB, AGFG2, SBNO1, KRTAP9-9,
PMCH, TOP3A, TUBGCP5, TEX15, ST8SIA3, ATXN3L, HLA-DMA, SLC24A2, ART1, PRDM14, CCDC144A, CTAGE11P, SEC14L3, FAM182B, INSL6, PMCHL1, VENTXP1, RPAIN, BPNT1, CTNNA3, SEC14L4, ADRA1B, MAGEC3, SLC11A1, TLL1,
ANGPT4, LLGL1, LAMB4, LINC00837, UBQLN3, HOXC8, ZNF407, FGF21, PKD1L1-AS1, AKAP17A, ZNF174, JAK3, EPO, SOX30, TNP2, STAMBPL1, GTPBP10, FAM13C, GBX2, MED25, PEX5, MIIP, GDNF, HRH2, SFSWAP,
BICD2, TRGV5, ZNF749, AIF1, AFF3, TIGD6, CCT8L2, DELEC1, HOXA6, MGC4859, KIF25-AS1, ZNF780B, PPP4R4, CACNA1G, HTR7P1, CDY1, SCUBE3, CTAGE1, ADAMTS8, MAPK8IP1, WDR33, MLNR, MLLT10, GNRHR, NBR2,
PTPN21, TECTA, CHRNA10, OR7E19P, TCL6, TUBA1C, CDH20, PRICKLE3, OR2B6, CCAR2, DENND1C, LPAL2, SNRPN, GPR25, BTF3P11, MAGEB3, RBM12B-AS1, PPP5C, ZPR1P1, CCDC57, OR7E87P, LOC257152, HES2, MCF2L2, FBXO4,
PTGDR, ELOA2, IL26, TLR4, IGHV5-78, ZNF234, POU4F3, HLA-DRB6, RFXAP, ATP8B3, CCL7, USP2, IKZF4, PAX7, SLC25A21, INE1, SLC4A10, ADAM3A, FNDC3A, GARNL3, KLK15, CBX8, LOC100287483, NDUFA10, CPSF6,
LOC1720, YY2, GDPD2, LINC00588, PPARD, MTERF4, CFAP70, GABRB2, AKAP6, AGBL3, ETV3, ZCCHC4, DMWD, MTRF1, SART3, SNCG, CDKL5, TRMT44, PPARA, METTL16, CPNE6, TCP10L3, LOC57399, TMEM120B, TEX12,
HCRT, HLA-DOA, BTNL2, PRKAB2, PKNOX1, PDE6C, IER3, GRIP1, FLAD1, MUSK, KIR3DL1, TBC1D22B, IRGC, IHH, CHRNB3, NCR1, MAPKAPK5-AS1, SLC9A3, ICAM4, SFRP5, PKD2L2, OR7C1, GNRH1, CHRNB4, BMP15,
CIITA, SLC67A1-AS, HS6ST1, SLCO2B1, RBM19, PCDH11X, MCF2, DOC2B, DHX34, POU3F4, MTNR1A, SLC6A11, MAMLD1, SPATA1, MYBPC3, LILRP2, SENP3, CRYBA1, ADRB3, TLL2, CLCA3P, NEUROG3, TEX13A, ZNF155, IGFALS,
POFUT2, MAPRE3, IRF2BP1, CHRNA4, OPA3, TOP3B, AVPR1A, NUBP2, PTH, ZBTB7C, TSSK1B, NECTIN1, SIGLEC1, GTF3C2, SPACA1, SPRYD7, MAGEB4, FRMD8, ADRB1, SEMA3D, PCDHB8, MGC13053, SH3PXD2A, TTC22, GRM7

Down-regulated or lower (300):
GRIN2B, CUL3, OR1E1, BEND5, TP53I11, ADAM22, KCNH1, BAIAP2L2, ZNF135, KRT18, FABP5, BRD7P3, TPT1P8, PRAMEF12, ATG3, TAAR3P, TBL1Y, EIF4ENIF1, TACR1, COLQ, PDZD7, KRT19P2, GSN-AS1, ZNF696, TMEM121,
CNTNAP3B, CYP2U1, LY6G6D, ASIP, CLOCK, ZC3H7B, OPRK1, MIP, LCMT2, LINC00574, IL18BP, ROBO4, MTRF1L, GRM8, NAAA, H2BC15, DIPK2B, ZNF3, ZNF250, CEP250, TNK1, DENND6B, ELP6, CASP10, AQP2,
TSKS, PARVA, FAM186A, FBXW10B, CYLD, ALDOA, RPL3, MAPK11, TMEM258, TPT1, RUNX2, GUCA1B, INKA2, RPL36A, KANK1, MAML3, FAM110D, SGSH, NME6, SIRT6, HDAC6, ZNF506, TIMP1, LOC647070, STAU2,
AGRP, CIB2, ODAD2, PAX4, LTB4R2, ARHGEF7, CRMP1, AMOT, CCNB1, HTR1A, RBP3, ARSD, CRHR1, GDF9, SNX16, RECQL5, RPS3A, DNAH2, ADGRV1, ICOSLG, MYO3A, OR2S2, LOC100093698, PSG11, CCDC33,
SLC8A1, NCAPH2, ASPM, TMEM8B, IRAK4, TRIP11, ABCD4, ZNF205-AS1, MMP24, HIF1AN, ADAM20, HCN4, KIAA0408, GNAS, PDCL, EMX1, ZNF839, TSSK2, FUT7, NOVA2, SCNN1G, LOC729164, LINC00474, ALG12, SLC9A5,
GHSR, DNAJC16, SPG21, C2orf72, TRIM10, CCIN, KRTAP1-3, KLHL35, GDF11, EGOT, CTDSP1, MAPK4, SYNGR4, INSRR, ACOX3, TDRKH, CAPN11, CRX, PDX1, NOX3, LIM2, RGS12, MTCL2, TAS2R13, KPLCE,
DENND4C, TAS2R16, NAA80, CNDP2, GOLGA8G, SLC13A2, PTPRB, RWDD2A, ACTG1, CCDC87, IFT38, H4C13, FAM224A, RPGRIP1, ASXL1, GPR12, IFNA1, TTC21B, MRPL19, ALKBH4, UBXN6, LHX6, MSH6, C22orf46P, AOC2,
MAGIX, RPL35A, H4C1, FGF3, ZNF79, TCP10L, TRIM46, GP5, OR2F1, PRO2964, UBOX5, CRACDL, TBX4, C3orf36, CASP6, TRPV5, PRDX2, FOXN3-AS2, TMEM53, IL5RA, BTBD18, OR2J2, SLC28A1, BTN1A1, NTNG1,
PHF20L1, SLC66A3, AMBN, OR1D2, ZP2, PMS2P4, ZNF665, ARHGEF15, SLC68A1, RLBP1, MAP2K7, OR7A17, RPL19, XIST, KRTAP2-4, BCKDK, ZNF324, SH2D3C, PHAF1, ASMT, RAX, CEP41, OR3A1, GON4L, H2AC15,
ID2B, NHLH1, ZNF221, OR11A1, ACSM1, SEMA7A, DDO, TCF7, AMELY, NEUROD2, KRT33B, ABCC6, ZNF778, SHOX, RFC1, ANKS1B, UBC, RPS4X, HOXD9, ZNF606, EMILIN2, IFNA6, KIR3DX1, PRLH, LRRC40,
TAF6L, H4C6, GRK4, HERC3, TRIOBP, KCNJ14, FOXC2, AFF2, FNDC8, CD28, FLT3LG, SGPL1, KSR1, LOC284244, AKAP5, SCN8A, NPPA, LINC02249, DKFZP434C153, ZNF471, PPP3CA, KCNJ1, FGF23, LARP7, OPN1SW,
SHANK1, FDFT1, VDAC1, ATG10, CDKN2A-AS1, HINT1, SSUH2, ULBP1, ZIC4, BRF1, DGCR5, C2CD2L, PVT1, DAGLA, GGTLC2, H2BC13, KCNJ9, SAG, CCNK, DHPS, RPL7, PCDHB1, CTF1, KALRN, TTC12

Set: STK11 knockdown 96h PC3
